RAB11FIP1
Homo sapiens, Harmonizome dataset CM4AI KOLF21J CRISPRi Gene Perturbation Atlas

RAB11 family interacting protein 1 (class I). This gene encodes one of the Rab11-family interacting proteins (Rab11-FIPs), which play a role in the Rab-11 mediated recycling of vesicles. The encoded protein may be involved in endocytic sorting, trafficking of proteins including integrin subunits and epidermal growth factor receptor (EGFR), and transport between the recycling endosome and the trans-Golgi network. Alternative splicing results in multiple transcript variants. A pseudogene is described on the X chromosome. [provided by RefSeq, Dec 2013] (NCBI Entrez Gene Database, 80223)

Set type: gene perturbation
Association: gene-gene perturbation associations by differential expression of gene A following perturbation of gene B
Measurement: gene expression by RNA-seq

Increased expression (250):
STRIT1, IQCJ, SLITRK6, OLFML1, PLCZ1, SHE, COMMD3, IZUMO1, SPATA22, NME8, TCF21, PTPRQ, CYS1, ITGA10, OXSM, GBA3, CEACAM20, MAGEA4, JUNB, FAM151A, PON1, SP6, ICAM1, NOXO1, OR51M1,
H3C13, CSTL1, PRELP, PAX8, PAX3, OR2AG2, PROB1, GLUD2, CCDC68, FOXA1, HGD, HORMAD1, SLC25A41, GDNF, NT5E, B3GNT9, PTGS2, CSRP3, LGALS4, TMC2, THSD1, CHRNB3, MYL5, MYL7, HES2,
CRYGA, NPIPA3, TUBB8, CA6, SLC9C2, NRROS, HAS1, PCDH8, ZNF556, GNAT3, RGPD3, PSCA, SHD, SPAG8, DHDH, NOTCH2NLB, PROP1, HBG2, CCER2, DNAAF1, SLC2A7, ABCC11, PELI3, CD72, ABCA9,
PNPLA1, ELFN2, MISP3, SMIM36, LINC02798, SPAAR, PVALEF, PEAK3, NFILZ, CFAP206, SPACDR, AJM1, VEGFD, TENT5C, ZFP3, GSC, UPK3A, UPK3B, AGTR1, KIRREL2, NYAP2, PARP3, DNAJC5B, SLC6A4, SCGN,
ROBO4, FOLR1, PCDHA2, PCDHA6, NHLRC1, C1orf162, ZIC4, CXCL14, MEOX1, C3orf80, ITK, CLDN2, PCDHB11, POMC, SPINK1, TMEM204, MORC1, RELN, ZP2, UTS2R, TBPL2, C11orf16, CEL, TPPP2, SMIM17,
ACSBG2, HSPB2, NT5C1B, IL12B, RAB3IL1, PRTN3, IGLL1, CA5A, P2RX3, PDCL2, KCNF1, HKDC1, CDHR5, CRYBB3, ARR3, GSTT2B, TNNI3K, CLDN34, LRTM2, CDH19, PAGE4, SHISA8, STON2, GAGE10, MUC19,
CCDC159, EBF4, UBXN10, PSORS1C1, PCDHAC1, GABRB1, SSX3, KCNK16, TCN1, HPGDS, GPRC5A, ASCL5, WNT4, FCER1G, TRIM64B, IRX3, SLC36A2, OR52N2, MEIG1, NR1D1, CNDP1, NELL1, CAPZB, HLA-G, SLC38A8,
POTEF, FUT3, TRIM6, VTCN1, TPPP3, PXT1, APOL4, OR6J1, GRAPL, EFCAB12, SNTN, PTCRA, MYADML2, LY6G6D, CETP, RXFP1, CCT4, COA5, CCT2, ADRA2B, POU3F4, CPVL, MOSPD2, DCTN1, OARD1,
NME1, AHI1, ECT2L, L2HGDH, VMAC, SYT15B, ERN2, MYO16, NLRC4, ADCK5, ADGRD1, ZNF471, ITM2B, WDR17, SNW1, SRSF1, QPRT, TUSC1, MED9, BORCS6, BRWD3, DIO1, SLC67A1, EFCAB8, PLA2G2C,
CCDC63, DFFB, PDLIM5, DEGS1, SDHC, BCAS2, CFAP161, TSR1, DNTTIP1, SLBP, OSBPL9, MYO1F, PHYH, TMTC3, SOX9, COCH, FAM78B, TGFBR1, ACACA, LCK, CTNNBIP1, SLC25A29, INPP5D, NRBF2, CIRBP

Decreased expression (117):
MXRA5, SPDYE10, NTF4, SMARCD3, JMJD4, NBPF20, VAMP5, JOSD2, SKAP2, GFOD2, WAS, TMED6, NTSR1, TBC1D8B, SCN3B, CAMK1G, KIF12, PTK7, PARP15, TRPM8, LAMP3, STOML1, MRO, SLITRK3, RANBP3L,
CCDC183, ALS2CL, CFAP141, ALX4, F8, SCN7A, ZAN, NMBR, PYDC1, OR2A7, SHISAL2A, ILDR2, CD200R1, LOC124903233, C1orf210, INSM1, SAMD15, ATP6V1H, MRPL41, PRIMA1, ADORA2B, AOAH, GPANK1, S100A6, LPAR3,
CCDC85A, ICE2, UBXN11, PCSK5, ADRA2A, PLD6, SPATA18, ZNF780B, KITLG, SOS1, ACP2, AMOTL2, SNCA, GPR146, ADGRB2, PRRX2, NAALAD2, COQ2, PDXK, CHTOP, MTHFSD, FAAP100, PPP1R1C, TMEM38A, RNF121,
SYT2, VAMP8, RAB14, BYSL, GBGT1, NACC1, MAP3K7, SNAP91, BLOC1S2, IPPK, ZBTB21, ZDHHC12, TAX1BP1, EIF5AL1, TIMM22, ZDHHC19, LZTFL1, RAB10, KDM2B, SRI, ELOA, SPAG9, CHD9, PLAAT1, ATP7A,
ATL2, TNFAIP2, WIPI2, BNIP2, SMIM7, GAB2, KIF4A, CCDC92B, PLK4, COASY, STK16, DDX5, ATF2, SLC38A6, BCKDK, ETV1, CCDC167
